Set: GSE119978,GSE180930 3 V 8 CISPLATIN HUMAN
Species: Homo sapiens
Database: Enrichr library RummaGEO DrugPerturbations 2025
Study: GSE119978, GSE180930
Set type: genes differentially expressed after treatment with a drug or compound
Resource: https://rummageo.com/

Up-regulated or higher (1192):
HOXC13, KATNBL1, SMIM10L1, RNF122, RNF19B, SINHCAF, LRIF1, NDUFA5, MRPL11, RPS5, ZNF385A, HMGN5, SLC48A1, C14orf119, ATOX1, TMEM9B, C1D, POMZP3, GTF3A, ELL2, BOD1L1, KCNH8, NAALADL2, RPP38, CAV2,
NTPCR, VMA21, PRKRIP1, RANBP1, ZCRB1, ISCA1, SKA2, SERF1A, SERAC1, FGF12, SNRNP25, TIMCC, BUD31, PTP4A1, RRAGB, RWDD2B, RAB5IF, EEF1B2, DNAJC17, TMEM183A, RINL, ZNF654, CLN8, NOL7, FKBP11,
EFCAB10, BOLA3, HECA, SMN1, BLOC1S1, MGA, CD36, RPS15, ROMO1, ATMIN, RBBP6, SPCS1, ZNF593OS, BTN3A3, RAB1A, PURB, CORT, ORMDL1, MRPS17, LEPROTL1, RPL27A, GVQW3, INPP1, ARPC5L, FRMD8,
SRPK3, ZNF124, ESCO1, CHCHD1, SNAP23, ING3, CAMK2B, ZMAT3, DNAI3, SHLD3, HIGD1A, BBC3, NDUFB4, CFAP251, MRGBP, CCDC144A, CAPN10, CDK2AP1, RBAK-RBAKDN, TMEM263, MRPS18C, ZBTB6, NENF, CDK16, MRPS34,
C6orf132, RBIS, NEDD8, CEP15, CCP110, IBA57, PRR13, C11orf58, GLO1, CIMAP3, ULBP2, DYRK1B, OCIAD2, UQCC3, GOSR2, MARCKSL1, ENY2, MLF2, MYL12B, SBDS, PNRC2, SFT2D1, NMNAT3, COX17, SESN1,
SLC60A1, LRRC4C, GTF2A2, TMEM68, IER3IP1, DMAC1, PBDC1, SYF2, SEC61B, CDC26, CLTRN, SOD1, FBXO22, MXI1, YIPF4, ORAI1, HOXC9, FAM120AOS, LIMD2, RPS18, HOXA10, GABARAP, TRAPPC3, SMIM11, SLC6A8,
RRM2B, CES2, HDHD3, BLOC1S6, LSM2, SKP1, TRIM33, BRMS1L, ARL14EP, SIX3, CAMLG, EOLA1, S100A11, COX6A1, SEC11C, AMZ2, PJVK, STARD10, CCDC25, LZTS3, UBE2B, POLE3, PTCD1, MRPL41, ERGIC2,
TIMMDC1, IKZF5, WSB2, FAU, TP53I11, CNRIP1, LYSMD3, KIAA1191, ATG12, NKX2-5, TMEM167A, GMFB, ATP5MC1, ACYP1, NLRP2B, TIMM8A, TXNDC17, RPS23, SPRING1, MRPL18, GLIPR1, KRABD5, IKBIP, ADAP2, FDX2,
COA4, GDE1, EIF1B, GCNT4, FDXR, POLR2F, POMP, ITGB1BP1, AP1M1, ANAPC11, DYNLRB1, TMA7, FYB1, FAM3C, RPL36A, AGBL5, COX5B, GPN3, TM7SF2, F8A1, ZNF280A, ARL14, CHURC1, ZNF564, ENTREP3,
CENPU, APOL6, C1orf52, CCDC18, SCOC, LRG1, GABARAPL2, METRN, ZNF891, FAM32A, PTRHD1, TRAF7, MXD1, MZT2A, ZNF30, E2F6, COX7B, CHCHD4, S100A10, GOLGB1, FUNDC1, TAF1D, LCE1E, COX7A2, EID2B,
ERG28, CHMP4C, MRPL14, RAB5A, AFMID, DMD, DCTD, BSCL2, PSMB9, TIMM10, C12orf57, NAA20, RNF7, RPS20, BAX, SLC25A53, RNF11, UQCRQ, PLIN4, RPL35, RPS13, DNAJC19, CSRNP2, RNFT1, TEAD3,
UFM1, POLR2K, ZNF189, BLCAP, AGAP9, NADK, C9orf78, ATP6V1G1, RPL11, SYVN1, ELOC, TYW3, SYNPO2, CWC15, FTH1, BORCS8, JPT1, DDTL, VAMP2, SALL4, SLC35B4, SGO1, SEC62, MNMIP1, RPL29,
HES2, MPL, UBE2A, STX16, SNRPG, ATP5MJ, ZNG1B, PCLAF, REV3L, HCCS, UQCR11, NCBP2, GASK1A, ZNF488, DPF1, IL18, AP2S1, SENP2, RPL34, RPL17-C18orf32, CMTM3, ZNF394, PPM1D, ZNF337, OR10A3,
RPS25, PRMT2, DSTN, LY6E, SEM1, SOCS2, NUTF2, CHST2, SRGAP1, MGME1, NTAN1, TTL, ORMDL2, CALM3, RPS24, DNLZ, HBEGF, XPA, TMEM14B, ZNF37A, PRXL2A, ISG20L2, HSPE1, TRIR, AKIRIN1,
SUMO2, RPS6, RNF141, NKIRAS2, NPHP3, KIAA1143, UBXN11, TMEM230, BANF1, CCDC34, RMP24, CCDC90B, IFNAR1, RHOC, VHL, ATPSCKMT, ERVK3-1, SVIP, RPS27A, EIF1AX, RPSA, EAPP, RPL41, SSR3, EOLA2,
RAMAC, TBCA, TSLIG2, ATP5MC3, IFT20, CCNI, ENSA, AGAP6, RPL39L, ZNF333, COA7, GINS4, C6orf62, TSPAN10, B2M, HMGN2, EIF4E2, RPL27, MSANTD3, KITLG, CDPF1, MFF, VCF2, PTRH2, RPLP0,
SHOX2, NOP10, HMGN1, RPL7, RPL15, TMCO1, NUBPL, HOXC4, CHURC1-FNTB, DEDD2, FABP5, RPL22, ZNF771, HTD2, MRPL13, RPL38, EMX1, UQCRB, RPS2, RAB11FIP2, TP53INP1, TDRD1, JAGN1, OAZ2, SNRNP48,
DDA1, ZNF547, YPEL3, PEX2, COXFA4, TNFRSF10B, RPSA2, SEC61G, TP53I3, LSM3, TAF13, FZD5, KGD4, BATF3, ATP5MF, ZFP30, LSM7, UBE2V1, PFDN4, DBN1, RPS26, RPS29, RPLP2, TIMM17A, CDC42SE2,
C5orf24, UBALD1, MICOS10, POLH, RPL28, ZNF23, RGS2, ARL8A, CMBL, MOGAT3, BRK1, ARL6IP4, ZNF428, COA5, SELENOT, TMTC3, PLAGL2, BTG2, ANKRD20A1, CGGBP1, PAFAH1B2, FAM174C, THAP7, TRAPPC2L, MED31,
KIT, REX1BD, CKS1B, SAP18, RPL21, E2F7, GDPD1, TRMT112, TNFRSF12A, SELENOH, TF, ARID3A, NATD1, SERF1B, TUNAR, ZBED11, ZNF146, PAIP2, TPT1, POLR2I, NOPCHAP1, RALB, TSLIG3C, RHEB, VSIG1,
IL1RAPL1, UBE2Q2, HMGN4, PIGP, EIF4EBP2, MRPS21, ZKSCAN5, RPP25, APOBEC3A_B, A1BG, HILPDA, EID3, HIF3A, ZHX1, POMGNT1, UQCC5, TMEM98, MEIS1, ANKRD49, EIF4G2, R3HDM4, HMGN3, KIF3B, YPEL5, BORCS7,
CENPS-CORT, STX6, HEBP2, PPCDC, FEM1C, HINT3, PRICKLE3, DRAM1, STOM, BTBD8, ZNF227, ABITRAM, HMGA1, C22orf39, CIAO2A, PRAF2, FOXO3B, CCNG1, NRBF2, MAP1LC3B, CSTB, SNAPC5, CYP20A1, HDIP1, NDUFV2,
TMEM192, NECTIN4, LRP3, SOCS4, RNF114, ATP5F1E, TRIAP1, ORAI2, MRFAP1L1, ARG2, TAF9, ATP5MG, TMA16, USB1, CFAP418, DYNLT3, GADD45A, CMTM6, SRP14, ATP6V0E1, SUV39H2, SPATA18, GNG11, REXO2, CSTA,
RPL26, RPLP1, PGRMC1, POLR1F, SIX4, THAP5, SHANK3, GON7, FCAR, SERP1, FAM229B, FSTL3, SSR4, LDAF1, STARD3NL, NDUFA2, AK3, ADIPOR1, GREP1, RNF181, NHP2, TMEM258, ZNF197, ABHD17A, RWDD3,
ZNF92, TOMM22, NSMF, SEC14L2, ZNF284, TCEA3, RPL13A, RHOQ, RPS12, BTG1, MACC1, PANK1, RAB4A, GNG5, LRRC75A, TMEM92, CTNS, ATF3, PDE4C, TTPAL, PFDN2, DNAJC21, RPS14, TFAM, ARLN,
HYPK, ZNF480, ATP23, ISG20, FAM177A1, WHAMM, MMD, FAM204A, CT45A10, TIGAR, SLC25A15, SNORC, NAA50, MGAM, LARP6, TCEAL8, NRIP3, RPL23, REEP2, ZDHHC6, GPR85, GBX2, COPS9, TCEAL1, ANKRA2,
AP1AR, C12orf75, UBE2K, FAAP24, LRTOMT, TCEAL9, MIS18A, CCDC82, PHF5A, H3-3B, COA3, ATXN7, CCNB1IP1, BRWD1, CENATAC, ARMC1, ZNHIT1, MDM4, SMIM15, TUSC2, PTPRS, BCAS2, MYCBP, PCBD1, UQCR10,
SBK1, LAMTOR5, LYSET, AASS, ZNF300, S100A13, PLEKHF2, DPY30, OPHN1, MOSPD1, HSBP1, NPC2, KAT6A, NDUFV3, MRPL52, CCNI2, ZDHHC4, PFDN1, PGF, ATP5MK, DLX1, ERH, CDK13, RBM8A, ATXN3,
CFL2, IFT22, ZNHIT2, NGRN, SPATA17, ITPRIPL1, RPL26L1, SLA2, CALM1, SUPT20HL2, FASN, NDUFC2, MFN1, RPL18A, POLE4, RPL12, ETNK1, MANBAL, EBF1, TXNL4A, NUDT4, SNU13, MRPL51, ZNF569, SEPTIN5,
UBE2V2, SLC12A6, PIWIL2, ZCCHC10, THSD1, GOLGA3, PCNP, KCNG4, FBXO44, NME2, SMIM30, MIXL1, C1orf50, PIGF, FAM53C, CMC2, ARL5A, C19orf53, ASDURF, DYNLT4, RPS27L, NBPF3, ZNF585B, ZNF684, PTMA,
NETO2, RPS3, OMD, SYCE1L, ZNF260, NSUN7, KIF20B, FGFR1OP2, PCNA, NDUFB11, TRAF4, SERF2, NRAS, COX19, RWDD1, FOSL1, HDGFL3, POLR2D, CENPW, SSH1, MAPKAPK3, SMIM19, EPN3, MTIF3, OGFRL1,
CYP4F8, TOMM5, PPARG, SHISA5, TMEM134, SELENOF, ANAPC16, EBAG9, GOLGA4, RALGDS, GOLT1B, ZNRD2, NME1, RAP2B, PXYLP1, ZNF511, TERF1, UHMK1, CNOT9, DUSP14, RFK, YKT6, ATP5ME, ATP5F1A, CIB1,
GLTP, MTURN, NKTR, MPHOSPH6, MIEN1, RNASEH1, TMEM14C, JTB, POLG2, ZNF79, RPL36AL, NAP1L5, NDUFA3, SLC36A4, GTF3C6, BOLA2-SMG1P6, FKBP1A, ANKRD1, DGCR6L, HOXC6, PSENEN, CCDC92, APOBEC3C, ARPP19, ZNF34,
RPL9, ZNF205, DDIAS, BTN3A1, RPS7, PRND, DPH3, TIMM21, C17orf58, LYPD4, RPL30, XAGE1A, NACA, ZNF350, NUDT5, RAB21, POLR2J, RABL2B, SNRNP27, GPM6B, MLLT11, SEC22A, HINT1, NDUFAB1, TIMM9,
TXN2, C18orf32, TSPAN33, MTSS2, NBPF15, SMDT1, SCAF1, C19orf25, CYCS, RPS28, PROC, SEC22C, SUMO1, SERTAD1, SVBP, PNKD, VAMP3, ZNF416, SDC3, DYNLL1, RTL5, CEP290, POLR2L, SNRPD3, PDCD5,
MLF1, AK1, SZRD1, PRELID1, PDCD10, CCNJ, UQCC6, SLC39A4, RPL32, DBI, TIMM10B, RPL36, NSRP1, COMMD8, TMEM126B, PRKAB2, NUDT4B, GDF15, SYT14, C9orf85, ATP5IF1, LACC1, RNF8, TRAPPC5, ATF5,
SUB1, TOMM6, COX7A2L, BLOC1S2, STMN1, TOMM7, POLR3GL, IDS, EIF3J, RPS27, KRR1, ISCU, GOLGA8B, RESF1, CIB2, LGALSL, THRB, ARL2BP, CSKMT, BIRC2, VAMP8, SMUG1, RBM18, RMND5B, PDZD11,
CLDND1, SLC38A1, UBA52, ZNF669, RPL18, RITA1, RPS8, COX6B1, HOXC10, SCN1A, NUDT22, ZNF195, RAB29, MDM2, NDUFB6, MAP9, TRAK1, PLP2, NDUFA11, VTI1B, GADD45GIP1, TBC1D20, PMAIP1, EDA2R, RPL35A,
GOLGA7, CCDC59, RABIF, GFER, HOXA1, NDUFC1, CD59, PLCXD2, RPUSD3, CETN2, EIF1, MOCS2, NDUFA1, UBE2Q1, SREK1IP1, WNT4, SRRM5, SLC25A51, RPS21, ARMC10, IP6K2, ANKRD26, CHCHD2, RO60, SLITRK2,
YIF1B, CISD1, RPL37, RPS16, SNRPE, RP9, PDGFA, BCAS4, BEX3, C19orf33, POLR2M, LSM10, COMMD6, ABHD5, LYRM2, MRPL57, FAM217B, C17orf67, RALA, GLIPR2, TTC19, GCC2, CEBPG, ZNF7, GALNT18,
MAB21L3, TMEM170A, DESI2, PLEKHA8, YIPF6, HOXB7, COX16, SCML1, RPS15A, DNAJC24, USP21, PNRC1, SMNDC1, ELOB, ST3GAL2, LYNX1, ATP6V0C, CCDC43, NINJ1, UBXN2A, ZNF561, ARPC5, RANGRF, PDRG1, PIN4,
MAD2L2, FTL, PEA15, GPX1, MRPL20, CENPE, ZNF614, CKLF, TMED4, CDADC1, UTP23, PPP1R15A, TMSB4X, GAMT, NEXN, NSA2, NDUFB2, RPL7A, RPL31, SNRPF, COX20, CDIP1, PET100, ZNF567, RBX1,
DCLRE1C, PPP2CB, PRRG1, RPL6, RPL19, SOX7, CYB5B, RBBP9, CXCL8, CFAP68, TMSB10, TMEM106C, BIRC3, LRRC37B, CDC14C, RPL23A, RPS17, CHCHD5, SLC30A7, BRD10, SAV1, ATL1, ZNF655, RPS3A, FBXW7,
BTG3, MRPL33, CHCHD7, IFFO1, NOVA2, SLIRP, TMEM140, TCEAL4, GAN, EID1, MRPL32, SLC52A1, INKA2, UQCRH, MICOS13, CNIH1, C8orf33, ZFAND2A, SPRYD7, SLC25A19, TOMM20, C2orf68, ANAPC13, KLF9, RPL39,
SGCB, MAPK6, IRF1, VSIG10, CREBL2, MYCBPAP, OSER1, STYX, COX6C, ZNF383, AZIN2, MRPS33, MRPS23, S100A6, ADPRHL1, ANKRD13D, B3GNT7, COA6, BEX2, NDFIP1, TIMM8B, CNOT7, OAZ1, PTCHD4, AIDA,
BNIP3, GATA2, PHLDA3, COX7C, TP53RK, F3, IL32, DENR, ZNF706, POLR1D, RPS11, BCL10, DRAP1, MAMDC4, ZNF780A, FAM228B, MARCHF6, TGFBR1, SLC35A3, RXYLT1, NT5C3B, MED19, GEMIN7, MXD3, H2AZ2,
DZIP1, IGF2, TMEM184C, NDUFA6, FAM133B, IFRD2, ZNF226, PGLS, RPL37A, TCEAL6, ATP6V1D, SESN2, LLPH, CALM2, SNX21, TAF11, MIMS2, ARFIP2, NFKBIE, ABHD14A, SELENOK, TMEM242, RPS19, KLRG2, NDUFS5,
ZCCHC17, MRPS16, AGBL3, PSPH, ENTR1, SHISA4, NKX1-2, SNRPD2, TNFAIP8L2-SCNM1, AKAP9, C15orf40, DNTTIP2, SMIM29, SBNO1, ANXA8L1, YBX3, VGLL3

Down-regulated or lower (1520):
AAAS, AARS1, AATF, ABCB7, ABCC1, ABCC2, ABCC3, ABCC4, ABCD3, ABCE1, ABCF1, ABCF2, ABCG2, ABHD2, ABTB3, ACACA, ACADSB, ACIN1, ACLY, ACO1, ACOX3, ACSL3, ACTG1, ACTL6A, ACTN1,
ACTN4, ACTR2, ACTR3, ACTR5, ADAM17, ADAM9, ADAMTS9, ADAR, ADCK1, ADD1, ADGRG1, ADH5, AFAP1, AFDN, AFG1L, AGAP1, AGPS, AGXT, AHCYL1, AIFM1, AK1, AKAP12, AKAP13, AKR1C1, AKR1C2,
AKR1C3, ALCAM, ALDH16A1, ALDH1A1, ALDH3A2, ALDH3B1, ALDH7A1, ALG9, AMN, ANAPC1, ANAPC4, ANAPC7, ANGPT1, ANK3, ANKFY1, ANKHD1, ANKRD11, ANKRD28, ANKRD52, ANKS1A, ANLN, ANO10, ANO4, ANO6, ANP32A,
ANP32B, ANXA1, ANXA11, ANXA2, ANXA6, ANXA7, AP1B1, AP1G1, AP2A2, AP2B1, AP3B1, AP3D1, AP5Z1, APBA2, APBB2, APEH, APLP2, APP, AQR, ARB2A, AREG, ARFRP1, ARHGAP10, ARHGAP19, ARHGAP26,
ARHGAP35, ARHGAP39, ARHGEF18, ARHGEF28, ARHGEF7, ARID1A, ARID1B, ARMH3, ARSA, ARSL, ASAP1, ASCC1, ASH1L, ASNS, ASPH, ASXL2, ATAD2, ATAD3C, ATG7, ATIC, ATOH8, ATP10A, ATP1A4, ATP2A2, ATP2B1,
ATP5F1B, ATP6V1A, ATP6V1C2, ATP9A, ATRN, ATXN1, ATXN10, ATXN2, AUH, AURKA, AXL, BABAM2, BANK1, BAZ1B, BAZ2A, BBX, BCAS1, BCAS3, BCAT1, BICD1, BIRC6, BLMH, BMPR1B, BMS1, BOP1,
BRCA1, BRD4, BRF1, BTBD9, BTRC, BUB1, BUB1B, C1GALT1C1, C1QBP, C6orf136, CA12, CABIN1, CACHD1, CACNA2D1, CADPS2, CALCOCO1, CALR, CALU, CAMK2D, CAND1, CANX, CAP1, CAPN12, CAPN2, CAPRIN1,
CARS1, CASK, CCAR2, CCDC171, CCDC47, CCDC85C, CCDC91, CCNB1, CCT2, CCT3, CCT4, CCT5, CCT6A, CCT7, CCT8, CD109, CD44, CDC23, CDC25B, CDC25C, CDC27, CDC42, CDC42BPB, CDC42SE1, CDC5L,
CDC6, CDC73, CDK11A, CDK11B, CDK12, CDT1, CEACAM5, CELF1, CELSR1, CEMIP2, CENPI, CEP164, CEP89, CERS6, CHAF1A, CHD1L, CHD3, CHD4, CHD6, CHD7, CHD8, CHRNE, CHST11, CHURC1-FNTB, CIMIP2A,
CIP2A, CKAP4, CKAP5, CLASP1, CLASP2, CLCN7, CLEC2D, CLINT1, CLK3, CLMN, CLPB, CLSTN1, CLTC, CLU, CLUH, CLVS1, CMIP, CMSS1, CNDP2, CNKSR2, CNKSR3, CNNM2, CNOT1, CNOT3, CNOT6L,
CNTN1, COBL, COG2, COG4, COG5, COL4A2, COLGALT1, COPA, COPB1, COPB2, COPG1, COPG2, CORO1B, CORO1C, CPLX2, CPNE3, CPPED1, CPSF2, CPSF3, CPSF6, CPT1A, CREB3L2, CREBBP, CRIM1, CRNKL1,
CRPPA, CRTC1, CSDE1, CSE1L, CSGALNACT1, CSNK2A2, CSTF2, CTBP2, CTCF, CTIF, CTNNA1, CTNNBL1, CTNND1, CTPS1, CTPS2, CTU2, CUL3, CUL4A, CUX1, CWC27, CWF19L1, CXXC1, CYFIP1, CYP24A1, DAG1,
DALRD3, DAND5, DAPK1, DARS1, DARS2, DAW1, DAZAP1, DBNL, DCAF1, DCAF13, DCBLD2, DCDC2, DCTN1, DDIT3, DDX1, DDX10, DDX11, DDX17, DDX18, DDX24, DDX27, DDX3X, DDX42, DDX46, DDX49,
DDX5, DDX54, DDX56, DENND5B, DGKD, DGLUCY, DHDDS, DHRSX, DHX15, DHX16, DHX34, DHX36, DHX37, DHX38, DHX57, DHX8, DHX9, DIAPH1, DIAPH2, DIAPH3, DIP2B, DIP2C, DIS3L2, DKC1, DLAT,
DLG1, DLGAP5, DNAAF5, DNAJA2, DNAJC1, DNAJC5, DNAJC7, DNASE1, DNM1, DNM1L, DNM2, DNMT1, DOCK1, DOCK4, DPAGT1, DPH6, DPP9, DPY19L1, DPYD, DPYSL2, DROSHA, DTD1, DTL, DUSP4, DYM,
DYNC1I2, DYNC2I1, EARS2, ECD, ECPAS, ECT2, EEF1A1, EEF2, EEF2K, EEFSEC, EFL1, EFTUD2, EGFR, EHBP1, EHMT1, EHMT2, EI24, EIF2B3, EIF2B4, EIF2B5, EIF2S3, EIF3A, EIF3B, EIF3C, EIF3CL,
EIF3D, EIF3L, EIF4A1, EIF4B, EIF4G1, EIF4G3, ELAC2, ELMO1, ELOVL6, ELP3, ELP4, EMC1, EML4, ENAH, ENO1, EP300, EP400, EPAS1, EPB41, EPB41L1, EPB41L2, EPHB2, EPHX2, EPRS1, EPS15,
ERBB3, ERBIN, ERC1, ERC2, ERMP1, ERN2, ERP29, ERP44, ETV1, EWSR1, EXOC2, EXOC3, EXOC4, EXOC6, EXOC6B, EXOSC10, EXOSC9, EXT1, EXT2, EZH2, EZR, FAF1, FAM114A1, FAM120A, FAM120B,
FAM120C, FAM13A, FAM184B, FAM193A, FAM227B, FAM234B, FANCI, FARP1, FARP2, FARSB, FBXO11, FBXO21, FBXW8, FDFT1, FERMT2, FGB, FGF23, FGFR1, FIP1L1, FKBP15, FKBP4, FLII, FLNA, FLNB, FMNL2,
FN1, FNDC3B, FOCAD, FOXN3, FOXP1, FOXP3, FRAS1, FRMD3, FTSJ3, FUBP1, FUS, FUZ, FXR1, FZD8, G2E3, G3BP1, G3BP2, GABRB3, GAK, GALNT15, GALNT2, GANAB, GAPDH, GAPVD1, GARS1,
GART, GATAD2B, GATB, GBE1, GCDH, GCLC, GCLM, GDI2, GEMIN4, GEMIN5, GFM1, GFPT1, GFPT2, GGACT, GGCX, GGNBP2, GIGYF2, GK, GLB1, GLG1, GLI2, GLIS3, GLYAT, GLYR1, GMPS,
GNB1, GNB1L, GNPDA1, GNS, GOLGA2, GOLT1A, GOT2, GPAT3, GPATCH1, GPATCH8, GPC1, GPC6, GPD2, GPHN, GPR39, GPRIN2, GRB14, GREM1, GRID1, GRIP2, GRK5, GRSF1, GSE1, GSPT1, GTF2F1,
GTF2H2C, GTF2I, GTF3C1, GTF3C2, GTF3C3, GTPBP4, GTSE1, HADHA, HADHB, HARS1, HAUS5, HDAC1, HDAC2, HDAC4, HDGF, HDGFL2, HDLBP, HEATR1, HEATR3, HEATR6, HECW1, HELLS, HEPACAM, HEXA, HEXB,
HFE, HGS, HIC1, HJURP, HLA-DQA1, HLCS, HLTF, HMGCR, HMMR, HNF1A, HNRNPA1, HNRNPA2B1, HNRNPA3, HNRNPC, HNRNPD, HNRNPF, HNRNPH1, HNRNPH3, HNRNPK, HNRNPL, HNRNPM, HNRNPR, HNRNPU, HNRNPUL1, HNRNPUL2,
HOMER2, HPS3, HSD17B10, HSD17B11, HSD17B4, HSP90AA1, HSP90AB1, HSP90B1, HSPA5, HSPA8, HSPA9, HSPD1, HSPH1, HTATSF1, HUWE1, HYOU1, IARS1, IDE, IER5L, IFT122, IFT88, IGF2BP1, IGF2BP3, IGFBP3, IGFBP4,
IGSF3, IL18BP, ILF2, ILF3, IMMP2L, IMMT, INCENP, INF2, INO80, INPP4B, INTS1, INTS2, INTS4, INTS7, INTS8, IPO11, IPO4, IPO5, IPO7, IPO8, IPO9, IQGAP2, IQSEC1, IRF2BP2, IRS2,
ITFG1, ITGA1, ITGA6, ITGB1, ITGB5, ITPK1, ITPR2, JAG1, JAK1, KANK2, KARS1, KCNJ15, KCNJ3, KCNN4, KCNQ5, KDELR2, KDM1A, KDM2A, KDM4B, KDM5A, KDM5C, KHDRBS1, KHDRBS3, KHSRP, KIAA0825,
KIAA1549, KIAA1549L, KIAA1671, KIF11, KIF13A, KIF16B, KIF20A, KIF23, KIF2C, KIF4A, KIFAP3, KIFBP, KIFC1, KLF10, KLHL4, KPNA1, KPNA2, KPNA3, KPNA4, KPNA6, KPNB1, KRT18, KRT7, KRT8, KRTAP5-4,
KYNU, LAMA4, LAMA5, LAMB1, LAMC1, LAMP1, LARP1, LARP4B, LARS2, LAS1L, LASP1, LBR, LDHA, LDHD, LDLR, LDLRAD2, LDLRAD3, LENG8, LENG9, LGALS12, LGR4, LIMCH1, LIMD1, LMAN1, LMBR1,
LMBRD1, LMF1, LMNA, LMNB1, LMNB2, LNX1, LRBA, LRIG1, LRIG3, LRP5, LRP6, LRP8, LRPPRC, LRRC37A3, LRRC47, LRRC49, LRRK2, LRSAM1, LTA4H, LTB4R2, LTBP1, LTBP3, LUC7L2, MAGED1, MAGI3,
MAGT1, MAML3, MAN2A1, MANBA, MAP1B, MAP3K20, MAP3K5, MAP4, MAP7, MAP7D2, MAPT, MARS1, MAT2A, MATR3, MAVS, MBD4, MBTPS2, MCCC2, MCM10, MCM3, MCM3AP, MCM4, MCM5, MCM6, MCM7,
MCM9, MCMBP, MDC1, MED13L, MED14, MED16, MEGF8, METTL15, MFN2, MGAT5, MGLL, MGMT, MICAL3, MICU1, MIDN, MKLN1, MLLT3, MLPH, MORC4, MPG, MPRIP, MRE11, MRNIP, MRPS27, MRPS5,
MSH2, MSH3, MSH6, MSI2, MSN, MSRA, MTCL1, MTHFD1, MTHFD1L, MTOR, MTPAP, MTR, MTREX, MTUS1, MVK, MYBBP1A, MYC, MYH9, MYLK, MYO18A, MYO1B, MYO1E, MYO9B, MYOF, NAA15,
NAA25, NAGLU, NARS1, NASP, NAT10, NAV1, NBAS, NCALD, NCAPD2, NCAPD3, NCAPG, NCAPG2, NCAPH, NCBP1, NCKAP1, NCOA3, NCOA4, NCOR1, NCOR2, NDRG3, NDUFA10, NDUFS1, NDUFS2, NEBL, NEDD4,
NEDD9, NEIL1, NEIL3, NEO1, NEUROD1, NEUROD2, NFE2L1, NFE2L2, NFIB, NFIX, NFKB1, NGEF, NHLRC2, NHS, NIBAN2, NKX6-2, NLE1, NLN, NLRP2, NME7, NOC2L, NOC3L, NOL10, NOL11, NOL6,
NOLC1, NOMO1, NOMO2, NOMO3, NONO, NOP14, NOP58, NPAS2, NPEPPS, NPM1, NQO1, NR3C1, NRCAM, NRDC, NRDE2, NRF1, NRP2, NSD2, NSF, NSUN2, NSUN5, NT5C2, NT5DC1, NT5E, NUB1,
NUCB1, NUDC, NUDCD1, NUDCD3, NUDT13, NUMA1, NUMB, NUP107, NUP133, NUP153, NUP160, NUP214, NUP37, NUP85, NUP88, NUP93, NUP98, NUSAP1, NVL, ODF2, ORC3, OS9, OSBP, OSBPL10, OSBPL5,
OTUD5, P3H3, P4HA1, P4HB, PABPC4, PACS1, PAFAH1B1, PAICS, PALM2AKAP2, PANK4, PAPPA, PAPSS1, PAPSS2, PARD3, PARD3B, PARN, PARP1, PAX7, PBRM1, PBX1, PCBP2, PCCB, PCDHAC2, PCDHB11, PCDHB16,
PCDHGA8, PCNT, PCSK5, PCYOX1, PDCD11, PDCD6IP, PDE3A, PDE3B, PDE4B, PDE4D, PDGFD, PDGFRL, PDHA1, PDIA3, PDIA4, PDIA6, PDK3, PDK4, PDLIM5, PDS5A, PDS5B, PDSS2, PEAK1, PEG10, PELP1,
PEPD, PES1, PEX6, PFKFB3, PFKM, PFKP, PGK1, PGM2L1, PHACTR1, PHF14, PHF20, PHF8, PHGDH, PHKA1, PHKA2, PHKB, PHLDB2, PHLPP1, PHRF1, PIAS1, PIAS4, PICALM, PIEZO2, PIGG, PIGK,
PIGO, PITRM1, PKM, PKP4, PLA2G4A, PLAA, PLBD2, PLCB3, PLCE1, PLCG2, PLCH1, PLEKHA3, PLEKHA6, PLEKHA7, PLEKHG3, PLEKHN1, PLK1, PLPP3, PLRG1, PLS3, PLTP, PLXNA2, PMEPA1, PMPCB, POLA1,
POLA2, POLGARF, POLR1A, POLR2B, POLR3A, POTEF, POU2F1, PPFIA1, PPIL2, PPM1F, PPM1G, PPM1L, PPP1R12A, PPP1R12B, PPP1R9A, PPP2R1A, PPP2R1B, PPP6R3, PPRC1, PRAME, PRC1, PREX1, PRKAR1B, PRKAR2A, PRKCA,
PRKCSH, PRMT7, PRPF40A, PRPF40B, PRPF6, PRPF8, PRR12, PRRC2B, PSD3, PSG2, PSMD1, PSMD11, PSMD2, PSME4, PSPC1, PTBP1, PTGES2, PTGFRN, PTK2, PTPN14, PTPRF, PTPRG, PTPRJ, PTPRK, PTPRM,
PUM1, PUM3, PUSL1, PWP1, PYGB, PYROXD1, QSOX1, QTGAL, RAB3GAP2, RABGAP1, RABGAP1L, RAD21, RANGAP1, RARS1, RASA3, RASAL2, RB1, RBBP4, RBBP7, RBL1, RBM10, RBM12, RBM14-RBM4, RBM19, RBM20,
RBM25, RBM27, RBM28, RBM39, RBM47, RBMX, RC3H1, RDX, REC8, RECQL, REPS1, RERE, RFC3, RFX1, RGS5, RHPN2, RNASE3, RNASE7, RNF20, RNF213, RNF216, RNF40, RNGTT, ROBO1, RPAIN,
RPN1, RPN2, RPS6KA3, RPTOR, RRBP1, RRM1, RRP12, RRP1B, RSRC1, RSU1, RTCB, RUFY1, RUVBL1, SAFB, SAFB2, SAMD11, SAMHD1, SAP130, SAPCD2, SARS1, SART1, SART3, SCAF4, SCAF8, SCAPER,
SCARB1, SCD, SCFD2, SCYL1, SEC16A, SEC23A, SEC23B, SEC23IP, SEC24A, SEC24B, SEC31A, SEL1L, SEL1L3, SEPTIN10, SEPTIN6, SEPTIN9, SERBP1, SETD6, SEZ6L2, SF1, SF3A1, SF3A3, SF3B1, SF3B2, SF3B3,
SFI1, SFPQ, SFSWAP, SFTPA2, SH2D4A, SH3KBP1, SH3PXD2A, SHANK2, SHCBP1, SHMT1, SHMT2, SHTN1, SIK2, SIK3, SIL1, SIN3A, SIPA1L1, SKAP2, SLC19A1, SLC1A1, SLC1A4, SLC1A5, SLC22A3, SLC25A12, SLC25A13,
SLC25A24, SLC25A3, SLC28A2, SLC2A1, SLC33A1, SLC35F3, SLC36A2, SLC38A1, SLC38A10, SLC39A10, SLC39A11, SLC39A14, SLC39A5, SLC3A2, SLC4A1AP, SLC4A4, SLC6A4, SLC6A6, SLC7A1, SLC7A11, SLC7A5, SLITRK4, SMAD6, SMAP1, SMARCA1,
SMARCA2, SMARCA5, SMARCB1, SMARCC1, SMARCC2, SMC1A, SMG6, SMG9, SMU1, SMYD3, SND1, SNRNP200, SNRNP70, SNW1, SNX14, SNX22, SNX9, SOAT2, SON, SORD, SORT1, SOX11, SP8, SPAG5, SPAG9,
SPART, SPATS2L, SPECC1L, SPIDR, SPNS2, SPRYD3, SPTBN1, SPTLC2, SQLE, SQSTM1, SRBD1, SRC, SREBF1, SRGAP2B, SRP54, SRPK1, SRPK2, SRPRA, SRRM1, SRRM2, SRRT, SRSF1, SRSF6, SSRP1, STAG2,
STAT1, STAU1, STAU2, STIM1, STIP1, STK24, STK39, STRIP1, STRN, STT3A, STT3B, STX18, STXBP1, SUCLG2, SUGP1, SUGP2, SUN2, SUPT16H, SUPT3H, SUPT5H, SUPT6H, SVIL, SYNCRIP, SYNRG, TAC4,
TACC3, TAF1, TAF15, TANC2, TANGO6, TAOK1, TAOK3, TARDBP, TARS1, TARS2, TBC1D15, TBC1D16, TBC1D22A, TBC1D4, TBC1D5, TBCD, TBCK, TBL1X, TBL2, TBL3, TBX3, TCAF1, TCERG1, TCF12, TCF25,
TCF7L2, TCOF1, TEAD1, TECPR1, TECPR2, TENM3, TFPI, TFRC, TGFBI, TGM2, TGOLN2, THADA, THAP3, THOC1, THOC5, THOP1, THRAP3, THSD4, THSD7A, TIMELESS, TJP1, TKT, TLN1, TLN2, TM9SF2,
TM9SF4, TMCO4, TMEM131L, TMEM161B, TMEM178B, TMEM87B, TMPO, TMPRSS4, TNIK, TNKS, TNPO1, TNPO3, TNS1, TNS3, TNXB, TOMM70, TOP1, TOP2A, TOX4, TP53BP1, TPCN1, TPX2, TRAP1, TRAPPC9, TREH,
TRERF1, TRIM16, TRIM24, TRIM25, TRIM44, TRIM9, TRIO, TRIP12, TRIP4, TRMT1L, TRRAP, TSC2, TSFM, TSLIG3A, TSPAN14, TSR1, TTC27, TTC7A, TTF2, TTLL4, TUBA1C, TUBA4A, TUBB, TUBB4B, TUBGCP5,
TULP4, TXNRD1, TYW1, TYW1B, U2AF2, UBA1, UBA2, UBA6, UBAP2, UBAP2L, UBC, UBE2O, UBE4B, UBL4A, UBQLN1, UBQLN2, UBR3, UBTF, UGDH, UGGT1, UGT1A1, UHRF1, UPF1, UQCRC2, URB1,
URB2, USP11, USP14, USP24, USP34, USP36, USP40, USP48, USP49, USP5, USP7, USP9X, UTP14A, UTP18, UTP20, UTP6, UTRN, UVRAG, VARS1, VAV2, VCAN, VCL, VCP, VDAC2, VGF,
VIM, VIRMA, VMP1, VPS13D, VPS33A, VPS35, VPS35L, VPS41, VRK1, VWA1, WARS1, WASF2, WASHC2C, WASHC5, WDHD1, WDR1, WDR3, WDR33, WDR36, WDR46, WDR7, WDR70, WDR72, WDR75, WDR76,
WDR91, WLS, WNK1, WRN, WTAP, WWC1, WWC3, XPO1, XPO5, XPO7, XPOT, XPR1, XRCC1, XRCC4, XRCC5, XRCC6, XRN2, XXYLT1, XYLT1, YARS1, YIPF2, YLPM1, ZACN, ZBTB7A, ZBTB8A,
ZC3H14, ZC3H18, ZC3H7A, ZDHHC14, ZFR, ZHX2, ZMIZ1, ZMYM3, ZMYND8, ZNF207, ZNF302, ZNF407, ZNF462, ZNF609, ZNF618, ZNF827, ZPR1, ZRANB3, ZSWIM6, ZSWIM9
